Set: GSE211963_0_v_3_cd200_mouse
Species: Mus musculus (genes given as human orthologs)
Database: Harmonizome dataset RummaGEO Gene Perturbation Signatures
Description: wt sorted v1g neuroblastoma cell line nb9464d wild type process cd45+ cells vs ko sorted v1g neuroblastoma cell line nb9464d cd200r / process cd45+ cells (RummaGEO, )
Study: GSE211963
Link: https://rummageo.com/term-search?q=GSE211963
Set type: gene perturbation
Association: gene-gene perturbation associations by differential expression of genes across RNA-seq samples from NCBI GEO
Measurement: gene expression by RNA-seq

Increased expression (962):
CDH22 ITSN2 TAOK1 UBE3C LCK CREB1 MTF2 SETX ADAMTS6 C6orf62 EIF4G2 CDC23 MSH3 MTA2 IFNGR1 RNF44 ZDHHC17 HEG1 PANK3 RALGAPA1 FBXO33 KAT6A TMEM64 KHSRP CPE
PALM2AKAP2 ITGA2 KLRK1 AHDC1 OR1R1 XPR1 KDM6A IZUMO1R CD5 HPS3 ANKRD13C LCOR RPGRIP1 CDC50A CCR2 GLIPR2 SYTL2 GNAZ NEDD9 PUM1 MMP25 LARP1 RBL1 SASS6 CD226
RASGRP1 RUNX3 SP1 MPHOSPH9 STK17B DICER1 IL6 HIPK3 SEPTIN3 C6 KCNA4 MAN2C1 EML4 ELF1 NEBL CD55 SORL1 PABPC1 BPNT2 RNF19B MSI2 TP53INP1 SNX29 B4GALNT1 CCND2
STAG2 CRIM1 NR4A1 CLEC9A ARHGAP30 ABHD2 RIPOR2 PCMTD2 DGAT1 HIPK1 NAAA NFATC3 SPATA13 KMT2C SMCHD1 OTUD4 DENND5A SP100 POU2F1 RNF125 TBC1D4 DOCK10 SLBP GALNT1 CD28
LBR DIAPH1 TET2 AHR IL6R ZNF207 STK10 ABHD17B OTUD7B TAP1 SNRPA SOD1 PHLPP2 WRNIP1 APOBEC3H SH2D2A SGMS1 HCST TNKS2 AZIN1 SPRY2 HERC1 RPS6KA3 SLC14A1 CTLA4
ITGB3 CXCR6 PDS5A DDX17 DYNC1H1 RABGAP1L DGKG FHL3 SLAMF1 NUFIP2 STARD4 PLEKHA2 HNRNPH1 ATP1B3 CD247 ADAR PHF6 THY1 RUNX2 TRIM24 ZCCHC7 IL18RAP OGDH RNF4 CD44
OGT PDCD6IP ATP6V0A2 GPR174 PIK3CA DDX3X MEF2C TTC14 USP7 ARID1A DNAH14 MSL2 ZC3H7A NR3C1 SOCS5 UBL3 BRD2 SRSF1 KLF4 LIMD1 VEZF1 JUNB ASH1L SMG1 DPP4
DCAF7 CASP3 NFATC1 CCL24 TMEM26 NCBP3 CD2AP SUZ12 MLLT3 ZC3H4 HIVEP2 KHDRBS1 ETV3 PIK3CD ARID5A SLA TAF5L LUC7L2 HECA STAT5A MOB1A WDFY4 CLEC7A SAMD3 CHSY1
SRSF6 HERC4 ARCN1 MYCL SFPQ IL17A XRN1 YWHAZ DENND5B ZBTB14 CCL22 VDR UBE3A PIK3R1 LBH CENPC COX17 PHF8 CSDE1 LARP4B AP5M1 RASSF5 ITGAV PDS5B MGA
ATP2A3 KYNU ATP1A1 SYT11 GALNT17 MED14 PARP4 GRAMD4 SLC4A7 HDAC7 TNFRSF4 ST6GAL1 SLC39A2 CAVIN1 CREM PCED1B ZDHHC20 DDX23 DPF2 PADI2 STOX2 TRIM56 NFAT5 NUP210 SNN
SLAIN1 TWSG1 PPP2R5C IL18R1 SAMHD1 RGS16 PURB XIAP ATP2B4 ICOS F2R EIF4B ULK4 ABI2 IL6ST SNTB1 TMCC1 PAK2 DCK ZNF445 PPP3CB PPP1CB ILDR1 IFNAR1 MFAP5
DCAF15 BCOR SERINC3 GPR135 PTP4A2 TCF7 NPLOC4 AQR GLS CDC37L1 SLCO3A1 MBTD1 RNASE12 RASSF2 CBX4 ANKRD10 SIK1 COXFA4L3 CBFB STRN3 OSBPL3 RBM25 FUS SELL RMND5A
MAPK8 CD200 DMTF1 ITGA4 GDA TLE4 CLIC4 TIA1 PEG10 CDIP1 RANBP2 ARL5B BCL2 CNOT6L CHST3 SLC12A2 IRF9 CRAMP1 TSPAN13 ARF3 TES GFPT1 POGZ TNRC6B TAF1
ZDHHC2 PPM1K PPP6R3 CDS2 PTPN4 VGLL4 PIP4K2B REL FCHSD2 TIAM1 PRKACB CYLD ZFP36L2 SLC12A6 PRUNE2 WNK1 HNRNPM BIRC2 SAMTOR DDX6 FLT3 CSE1L UBASH3A ZDHHC21 TOP2B
STYK1 ZFP36L1 DYRK2 RC3H2 GATA3 RRAS2 CYTIP CSTF3 ADIPOR2 TRAF1 E2F2 AGO2 PRKAR2A TAF4 USP32 TAP2 KMT2A CLK4 THEMIS SEC61A1 SH3KBP1 PHC3 DENND4A IRS2 CCR9
G3BP2 MED13L MALT1 BCLAF1 LDLR FSCN1 SLC38A2 IKZF3 NUMA1 ZCCHC2 ELK4 ARHGAP15 NFIA MKLN1 ITCH STK4 NR4A3 SLC40A1 TRAT1 KCTD12 TRIM59 CAPN6 CBL CCK RNMT
PRPF39 MLH1 CORO2A LRBA RAD51C SCAI RBPJ CSNK1A1 ITM2A PAG1 SKIL SENP1 LGALS7 ZNF831 TCF12 CMA1 PPP4R3B RPS28 WAC CCR7 CALB1 SYT1 PAN3 RAP1GDS1 FN1
ST8SIA1 STAT1 YTHDC1 EIF4ENIF1 TRERF1 RBMS1 KDM2B BRIP1 IRF2BP2 ASCC3 ADAMTS14 PLEKHA5 INO80D FOSL2 SP4 ZYG11B PTGER4 HYCC1 SFI1 SSH2 POU6F1 MED13 HNRNPA3 NLRC5 ZUP1
PTPRS COL8A1 CCDC88C MAST4 TAB2 RPL23A PMAIP1 POFUT1 MAT2A RC3H1 AKAP13 MBNL1 ZEB1 TNFSF8 MPP7 JAK2 RAB30 ARIH1 IHO1 ZZEF1 ROCK2 BAZ1A AHNAK YEATS2 PPP3CA
TAPBP ZNF148 PBX3 USP9X TNIP3 PIP4K2A CNOT1 ZNF366 NDST1 FAR1 ITGAX SREBF2 ATP13A3 FAM53C ATP8B2 EXOC5 ITPKB CEP85 PPP2R5A MYCBP2 SNX18 ARL4C TNFRSF18 EGR3 ESYT2
CPSF7 RFX7 RIOK1 GFOD1 PRPS1 AEBP2 ZNF281 PYGO2 PIM1 CEP120 ARIH2 ATAD2 SERINC5 CCNT1 HNRNPH2 EIF4EBP2 EFEMP1 SEMA4D TNRC6A F7 CAMK2N1 AFTPH GPD1L PPM1B NBEAL2
MEF2A IKZF5 LDB1 GIMAP8 HNRNPL CSNK1G3 OGDHL HIP1R NFYA KHDC4 SEC24B MRC2 CXCR4 SH3GL2 TRIM7 KIAA0040 ATRX FOXP3 MACF1 RAB23 NXPE3 LRP4 ZNF318 MCTP2 OLFM1
CPA3 BACH2 ADORA2A KRIT1 EEIG1 CIT LENG8 TMEM123 BDP1 B3GNT5 SLC7A2 MAP3K2 EIF2S3 TUG1 DOCK2 UHRF2 SLC25A30 EXOC4 RALGPS2 PTK2B MC1R STAT3 TNFSF11 HYOU1 PTBP3
TBC1D14 HSPH1 IL2RB PPP1R9B ANKRD17 FRY TBX21 ZBTB46 DUSP10 CD3E UTRN TRA2A ARSB FAM168B NR4A2 PELI1 BANK1 TXNDC16 MGP RASSF3 UBA6 PTPRC DOP1A CIITA MOSMO
RCOR1 RTTN EOMES CD83 FREM1 TANC1 FAM20B USP38 CNOT6 PUM2 RHOQ BTLA ZBTB18 PBRM1 RNF145 YTHDF3 ITGB7 CD34 SATB1 LPP EGR2 BMAL1 PARP11 TMEM131L DDI2
RPS15 LFNG ZNF180 HOOK1 FASLG SGPP1 ECPAS CD164 RPS21 ITPRIP SMAD5 KMO RAB11FIP1 ST8SIA4 PENK BLK MATR3 PHF21A SLC35A3 ADNP2 CNBD2 SYTL3 RIF1 ARHGAP5 CDC73
OR4K5 TNPO3 PGAP1 INPP5D EHD3 CHPF AP1AR COP1 DAZAP2 INPP4B MDM4 FAM107B CD6 IKZF2 CAMK2A SYNCRIP GATAD2B ITGAL SF3B3 FUBP1 ZDHHC18 AP3B2 CCDC88B SMAD7 DUSP5
PRKDC SS18 RUNX1 ISOC1 CDON LRRK2 GPR132 ASXL2 KDM7A PRKCB KLHL24 SPTY2D1 P2RY14 IL2RA HELZ2 USP25 LYPLA2 ATXN1 GRAMD2B PARD3 PRELID3A BNC2 S1PR1 CBLB ATL2
SEMA4A RBM33 GABBR1 LAT NUP153 CCL17 CBFA2T3 MIB1 CLU FLT1 RORA FYN IDS RAB43 TUT4 NREP CDK17 PDPK1 CISH ST3GAL4 ADGRG5 ELOVL5 ATP11B STRBP SELENOT
FOXP1 KLKB1 VOPP1 GPBP1L1 LRRC8C ABLIM1 GIMAP4 CR2 SLC35G1 WDR1 DOCK11 SBNO1 FHIP2B ANKRD44 ADAM10 FGL2 SEC31A HIF1A TBC1D22B RELCH ABCA7 GLCCI1 PATZ1 PRKCD RICTOR
CARMIL2 RNF213 LNPEP GNB4 TUT7 PPP4R3A GCLC CCNT2 AREG DCLK1 ZNRF2 CAMK2D PRRC2B PCBP2 DTX3L MS4A2 CELF2 HSPG2 MBP FAM91A1 ETNK1 CPSF6 NEK7 EMC1 CELF1
TASOR ETS1 CYP11A1 ZNF260 TRPS1 ZC3H12C BCL9L HMGCS1 DPY19L1 IVNS1ABP PTGER2 ITK DCP2 ZAP70 GRK2 HNRNPA2B1 ONECUT2 TENT5C PIGB NRIP1 CCDC80 IKZF1 ARL5A DIP2B CRIP1
GRAP2 RNF144A CD4 CUL2 SLC7A1 UBR1 BCL11B LIN54 TTC39B APAF1 WNT8A MAPT SAG MYB AKNA GPAT4 RGS2 GPCPD1 TXK KBTBD11 IBTK ARFGEF1 TNPO1 MAP2K7 CYP7B1
CLASP1 TENT5A SUSD6 PTPN22 TOB2 ACLY S100PBP LAG3 SLX1A VAMP2 BCL6 NFKB1 IKBKB GTF2E1 IRF8 WDR26 SIPA1L3 STAT5B BLTP1 JAK1 NCOA2 INTS6 TARDBP MTMR1 NABP1
IRF4 UGCG ITPR3 IREB2 SETD1B TULP4 IL13 SPOPL RPS26 EFR3A ELMO1 ITPR1 FOXO1 PDE7A SPRED2 MAN1A1 SPPL2A SNRNP70 TFRC HEXIM1 UHMK1 TBL1XR1 MLLT6 ZFP36 SOX4
SSBP3 SLC20A1 SESN3 CLCN3 PRRC2A FAM199X BCL2L11 BCL11A WDR37 TCF7L2 ATP8A1 FAM43A SLC30A4 TMEM245 SPATA6 C2CD5 PTBP2 RPL38 HUWE1 C21orf91 DENND1B ABHD18 ITPR2 TMEM87A ARID4B
RORB PSME4 SOCS2 FBXW11 TSC22D2 ANAPC1 IL33R CRBN PECAM1 BTG1 TLE3 TRPM7 WIPF1 MYO9A NFKBID PAX5 BHLHE22 AFF4 GFRA2 N4BP2 TOPBP1 DDHD1 ZBTB20 MIDEAS ERBIN
LZTS1 TLR3 GDI1 RBP1 CDKN1B TACC1 NFKBIZ FBXL3 TM9SF3 TNFAIP3 ADAMTS4 FZR1 CHN2 NXF1 RAPGEF6 TGIF1 PCGF5 NET1 SLC25A40 DOCK8 MEX3C FRYL PPP3R1 LIFR PRKD3
PTPRE PISD CAST BHLHE40 KAT2B VPS37B GLYR1 ARAP2 NECTIN1 FOXN3 LY6E ZNF703
